Thioridazine-63 mg/kg in Corn Oil-Rat-Heart-3d
Rattus norvegicus, Enrichr library DrugMatrix

Set type: genes differentially expressed in rat or human cells and tissues after a compound
Resource: https://ntp.niehs.nih.gov/drugmatrix/

Up-regulated or higher (284):
Abra, Acaa2, Acadl, Acsl1, Actn2, Adamtsl4, Adh1c, Adora3, Adra1b, Ak3, Akr1a1, Alb, Anapc5, Apoa1, Apoa2, Apoc1, Apoe, Arhgap21, Arl8b, Atf3, Atp5f1c, Atp5f1d, Atp5mc1, Atp5mc2, Atp5pb,
Atp6v1f, Banf1, Bckdk, Brd2, Bsg, C20h6orf136, Canx, Capn15, Casq1, Cavin3, Ccn2, Ccnd2, Cd36, Cd63, Cd74, Cdkn1a, Chst10, Ckm, Clu, Coa5, Cox14, Cox17, Cox19, Cox6a2, Cpt2,
Cryab, Crym, Csrp1, Csrp3, Cstb, Cuta, Cyb5a, Cyp1a1, Cyp2c6, Cyp2e1, Cyp3a18, Cyp3a23-3a1, Cyp4b1, Dapk1, Dcn, Decr1, Dhrs7c, Dnaja2, Dot1l, Dpp7, Dram2, Echs1, Eef2, Egln3, Ehd4,
Eif5, Ephx1, Fam162a, Fermt2, Fhl2, Fmc1, Foxa3, Fxr2, Gadd45a, Gamt, Gc, Gdi2, Ghdc, Ghr, Glod5, Got2, Gpx3, Gsta2, Gstm1, Gstp1, Hadh, Hcfc1r1, Higd2a, Hipk1, Hipk2,
Hmga2, Hp, Hrc, Hrg, Hspb6, Hspb7, Hspb8, Ibsp, Idh3g, Igfbp3, Igfbp6, Inhbe, Irf9, Isca1, Isg20l1, Ivd, Ivns1abp, Kcna2, Kdelr1, Khk, Klf9, Kmt2b, Lamtor2, Ldha, Ldhb,
Lias, Lmcd1, Lmod2, LOC120101643, Lrg1, Lrp11, Lynx1, Macrod1, Maf1, Man1a1, Mapk8ip1, Mbd3, Med1, Mgat3, Mmp2, Mpc1, Mrpl3, Mrpl45, Mrpl9, Mrps18b, Mrps5, Mtus1, Mybpc3, Myh9, Mylk3,
Napa, Naxe, Ncln, Ndrg4, Ndufa10l1, Ndufaf8, Ndufb10, Ndufb8, Ndufs2, Ndufs7, Ndufv2, Nisch, Nit2, Nlgn2, Nnt, Oas1k, Obscn, Oxa1l, Pabir1, Pah, Pck1, Pcmtd2, Pdgfrb, Pdk1, Pdk2,
Pdk4, Pdlim1, Pdlim3, Pecam1, Pecr, Penk, Per1, Perp, Pfkm, Phlda1, Phldb1, Pitpnb, Pitpnm1, Pklr, Pkp2, Pln, Plpp3, Pnpla2, Pon1, Popdc2, Ppif, Ppm1b, Ppp2ca, Ppp2r1b, Prdx2,
Prph, Psma1, Psma4, Psmd11, Psmd2, Psme1, Ptgr1, Ptgr2, Plp1, Ptp4a3, Pttg1ip, Pxmp2, Rab12, Ramp2, Rarres2, Rela, Rgs5, Rhoa, Rpl10, Rpl10a, Rpl12, Rpl29, Rpl6, Rps20, Rrad,
S100a1, Sars1, Scaf11, Sccpdh, Schip1, Scn4a, Sds, Selenop, Serf2, Serpina3c, Serpina3m, Serpina3n, Serping1, Sert1, Sertad1, Sesn1, Sh2b1, Slain2, Slc12a7, Slc25a20, Slc35f5, Slpi, Smad5, Smtn, Smyd2,
Spink8, Spp2, Srsf5, Sult1a1, Sult1e1, Tacr1, Tagln, Tceal9, Tcp11l2, Timp4, Tmem126a, Tnfrsf12a, Tnni3, Tnni3k, Tnnt2, Tns1, Tob2, Tpm1, Trappc6a, Trim63, Tsc22d1, Tst, Ube2b, Ube2g2, Ubl4a,
Uqcrc2, Vegfb, Vps51, Wbp1l, Wbp2, Ybx1, Ypel3, Ywhag, Zfhx4

Down-regulated or lower (316):
Cox8b, Mdh1, Tubb4b, Thada, S100a16, Gclm, Tpd52l1, Snrpel1, S100a13, Tyrobp, Hk1, Hnrnpm, Rbpms, Clpx, Adam15, Kcnk3, Rpl32, Ostf1, Cr1l, Tsen34, Arl6ip5, Bag3, Atp5f1a, Tcp1, Ctbp1,
Snn, Ola1, Fabp4, Luc7l2, Klf6, Nudt7, Ybx3, Tjp1, Mrpl18, Ccdc80, Gask1b, Inha, Ube2z, Fhl1, Ppp1r18, Pts, Rps6, Uba2, Dyrk2, Stard7, Klf4, Phb2, Rnase4, Rab11fip5, Hdip1,
Rps17, Klhl41, Pnp, Vdac2, Sdhb, Tmem256, Ccnt2, Ndufb5, Tmem147, Gbe1, Timm17a, Snw1, Tmed9, Gja1, Gfm1, Emc10, Emc2, P4hb, Wls, Gars1, Rere, Eif3h, Hprt1, Ankrd13c, Bag2,
Dync1i2, Txnip, Egln1, Wsb2, Snrnp27, Nptxr, Alkbh3, Anp32e, Cxxc5, Fblim1, Lsm10, Sptbn1, C1qbp, Bzw2, Sf3b2, Cops4, Tmem11, Sec11a, Pcca, Agrn, Glul, Ip6k1, Mrfap1, Pdp1, Scn7a,
Fos, Acadvl, Sln, Rmnd5a, Prps1, Ddit4l, Tspan3, Dusp3, Sorbs1, Rps8, Retsat, Itpa, Gnb1, Tagln2, Zfp330, Tomm22, Rhobtb2, Cbfb, Wdr1, Ndufb11, Ppp1cb, Rnf7, Alas1, Dennd5a, G0s2,
Alas2, Ugp2, Cops9, Selenof, Fth1, Rhoc, Ywhah, Ankrd10, Mlip, Gtf2h5, Wdr83os, Zfand6, Fez2, Pfdn1, Cdv3l1, Ran, Fmo1, Pla2g5, Zfx, Bpnt1, Larp4b, Pgam1, Ptcd3, Ahdc1, Btbd1,
Cox7b, Cul3, Rpsa, R3hcc1, St3gal6, Dnajc15, Dusp5, Dync1li2, Ptpn11, Col6a3, Pgk1, Abcf1, Hadhb, Clp1, Use1, Ldhal1, Rnpep, Ddx6, Psmb7, Sh3bgr, Atp5mc3, Uqcrh, Chmp5, Lamtor1, Apoo,
Ccng1, Sypl1, Txn1, Tm9sf2, Wdr13, Myadm, Actl6a, Eef1b2, Coq10a, Apln, Ppp1r9b, Ppfibp1, Mfn2, Ttn, Msl2, Hectd1, Rps11, Rbbp6, Mxd4, Stmn1, LOC690109, LOC685548, Gpbp1, Tfrc, Irf2bpl,
Tle5, Babam2, Pyroxd2, Samm50, Jade1, Ephx2, Cisd1, Xirp1, Dlc1, Cycs, Tpm2, Ltbp4, Ubr5, Itga7, Ldb3, Sertad2, Add3, RT1-Da, Ndufa5, Actr10, Ankmy2, Hspe1, Nrep, Ddi2, Atp6v0b,
Anxa1, Rps3a, Chchd3, Slco2b1, Dlat, Pole4, Eln, Dusp7, Ehd1, Sdcbp, Tmod3, Rpl39, Lsm14a, Rpl23, Sdhd, Col4a5, Cdc42, Pacc1, Lrpprc, Nedd8, Cs, Phpt1, Hspa5, Pitrm1, Col5a1,
Cltc, Tpt1, Zfp36l1, Trak1, Iqsec2, Vdac3, Ackr3, Hnrnpk, Cox18, Hmgn3, Krcc1, Dynll1, Tmem65, Pkig, Mrps35, Slc25a4, Col2a1, Calm3, Man1c1, Timm8a1, Hspa8, Tmem167b, Ppp1r3c, Bri3, Calm2,
Psma2, Ddx27, Igfbp5, Rbbp7, Timm10, Sparc, Tmem38a, Cfl1, Rbpms2, Adprhl1, Cdk11bl1, Acta1, Vim, Sorbs2, Churc1, Ube2j2, Pcolce, Nap1l4, Nomo1, Nexn, Fabp2, Tspan12, Arhgef3, Atp1b1, Depp1,
Acadm, Lamp1, Pmpca, Rps19, Kmt5a, Mrpl28, Bcap31, Bckdhb, Csde1, Rheb, Triobp, Snx3, Acads, Zfp36, Mims1, Ndufb7
